Gene list: BRD-A06784547_MRS 1334_SKB_24.0_h_10.0_um
Species: Homo sapiens
Database: Harmonizome dataset LINCS L1000 CMAP Signatures of Differentially Expressed Genes for Small Molecules
Set type: small molecule perturbation
Association: gene-small molecule associations by differential expression of gene following small molecule perturbation
Measurement: gene expression by L1000 assay

Increased expression (66):
1060P11.3, ACP3, ADA2, AMIGO2, CASP1, CCR2, CD8A, CD93, COL15A1, COL4A5, CSGALNACT1, CTSZ, DPYD, EFEMP1, ENO1, ERAP2, F3, FGF13, FOXF1, GNLY, GZMA, HLA-DQB1, IGF2BP3, IGFBP5, IGHD,
IGHM, IGKV1-5, IGKV4-1, IGL, IGLJ3, IGLV3-19, IL2RG, KLRK1, KRT18, MAGEA12, MAGEA3, MAGEA6, MAGEB2, MEIS2, MYBL1, NELL2, NRGN, PAX6, PCK1, PLAAT4, PLCB1, PLCL2, PRKCQ, PSPH, PTPRC,
RCAN2, RGS16, RPP38, SFRP1, SLC16A1, SMARCA1, SOX2, TFF1, TIMM22, TLR4, TRAC, TRBC1, TRIB1, TRPS1, TSPAN6, XIST

Decreased expression (98):
KRT14, DDX3Y, IGFBP4, GGH, DUSP10, PON2, CSRP1, RPIA, MSMO1, LAMC1, CAMLG, CYB5A, PCM1, FOLR1, TFRC, EIF1AY, CYP1B1, MFAP5, ADGRE5, TNFAIP2, SACS, SPCS3, FTH1, TIMM17A, SYBU,
CD59, IL6ST, KAZN, MGLL, SLC25A4, IL6R, MMP7, TRAK2, KDM5D, SEL1L3, RAB13, UGCG, PCOLCE, KCNMA1, BNIP3L, LDLR, UROD, HEBP1, HMOX1, ELN, NEDD9, KDELR2, AHNAK2, SLC7A11, HBB,
RAPGEF2, GLS, EIF5, CDH6, EBP, ITGBL1, CTSL, LOXL1, MARCKS, TNIP1, MTHFD2, AREG, TSPAN3, RWDD1, CLIC5, IFIT1, PHF20, KCTD12, RUBCNL, PRR7, CCND3, PTP4A2, SF1, OXTR, PPA1,
SELENOP, SNX6, BNIP3, CENPU, CHI3L1, NRIP3, ACTN1, NFAT5, ACOT9, TBC1D9, RHOQ, TSPYL5, JAG1, MSLN, MAGED1, HMGCS1, GDF15, EMX2, ALCAM, TNPO1, RPS4Y1, PSMD9, CCDC6
